Organism: Homo sapiens
Source: CM4AI KOLF21J CRISPRi Gene Perturbation Atlas, Harmonizome

Up-regulated genes (224):
EVI2A, SNAI2, H2BC18, ALG8, RTN4RL1, PTGER1, NCF1, DHRS9, SLC2A7, GAB3, KCNF1, SPATS1, CLNK, HES2, KL, KCNK9, OVCH2, VSIR, GFRA2, GATA6, GPRASP3, PRRX1, WNT16, SEC23A, KIF18A,
CPB2, PADI4, SHISA3, NRIP1, PADI1, UPK3B, RNASE1, PCDHGA7, ANKRD63, AMER2, SLC10A4, TRIM74, CFAP107, LOC124906010, SPATA25, MRPS7, SIAH3, ENPP6, SLC2A13, NIPAL4, CASP4, FAM228A, TSPO, MYZAP, LRRC15,
PIK3C2G, NR4A3, RNF39, ADRA2A, SLC9C2, P2RY6, MIGA2, FAT3, ZBTB16, ADGRA1, MGAT4D, PCDHB4, CYFIP1, CA4, CHRND, FXYD2, OLAH, SPATA22, LRRK2, H2BC8, CHST5, ASNS, PHC1, PGBD4, C11orf87,
SPACDR, IRX1, MYOM2, TPTE2, SST, HNRNPU, ATP2B3, TFAP2E, GTF2A1L, IDNK, GSTA4, ABO, CFDP1, BRPF1, ZNF214, ZNF516, ARHGEF10L, KLHL6, CELA2B, NFAM1, IL21R, RNF135, NSG2, IFIT2, DRC12,
C5orf58, HOGA1, LVRN, ASPA, LRRFIP2, RAI2, ITLN2, TRIM63, CD28, LY96, CCDC22, KCNK3, MAGED4B, CD1D, FIMP1, VAV1, NEU4, CPLX4, FAM221B, EXTL1, LANCL3, GGTA1, PPIAL4H, OTOP2, LGALS14,
TMT1B, CCSER2, OLIG2, ROM1, ARMCX4, RDH16, AKR7A3, RIIAD1, PATE4, BRD1, C11orf91, C3orf22, GBP3, C1QL2, ADGRG4, PRSS55, FAM216B, LYN, YPEL4, C8orf48, TRAM1L1, CRYBA1, MAGEB17, DUSP9, BARX1,
CD226, LRRC37A3, ACBD6, SIGLEC15, ADGRG3, C2orf80, MMP3, PRSS54, C1orf202, ZNF831, CPN2, CYP4F8, APIP, PXDC1, TMDD1, CCR9, CSNK1A1, PSORS1C1, SCP2, SAXO5, AKNAD1, EGR4, NBPF1, OAF, STRADA,
PRM1, MUC19, ALDH3B1, FOXD4L4, TREX2, ABCC3, MAGEA2B, WDR11, MDGA2, GALNT5, ITGAM, NWD1, RSPH6A, C6orf163, GRM2, NPAS4, GAPDHS, ANKRD61, PABPN1L, DCAF12L1, FGF4, SOCS4, GOLGA8K, SLC5A3, UACA,
GFOD2, SLC22A6, BMP5, ZNF124, APOBEC3H, GDF10, NPIPB9, PAGE4, ARHGAP30, RGS7, SFXN3, IGFBP7, LMNTD2, NEURL3, RPTOR, ME3, ADAM7, NME5, AKAIN1, OPRL1, TCEANC, ZNF541, LMX1A, MAGED1

Silenced gene: PELI2
